Organism: Homo sapiens
Source: Enrichr library L1000 Kinase and GPCR Perturbations
Set type: genes differentially expressed after knockdown, knockout, mutation or overexpression of the named gene
Resource: https://clue.io/

Up-regulated or higher (300):
ABCA4, ACSBG1, ACSL6, ADAMTS7, ADGRB2, AFF2, AKAP8, AKT2, ALPK1, ALX3, ANAPC1, ANKFY1, APOOL, AQR, ARAP2, ARK2N, ATP6V1H, ATP8B1, ATXN3L, B3GALT2, BAIAP2, BCL2, BTN2A3P, CACNA1E, CATSPERB,
CCDC144A, CCDC40, CCDC57, CCNJ, CD1B, CD3G, CEP290, CFAP46, CHD7, CHN1, CHRNB4, CLUH, CMKLR2, COL9A1, COLQ, COQ7, COQ8B, COXFA4, CPN2, CRISP1, CRKL, CRYGD, CSNK1A1, CUL2, CYP2D6,
DCAKD, DDR1-DT, DDX47, DENND3, DGCR6L, DOT1L, DRD4, DTNA, DUSP14, DUSP22, DUSP8, ECHDC3, EDA, EFNA2, EMX1, EPB41L5, EPHA5, FAABTP, FAM215A, FBXW7, FKBP6, FLJ11710, FLJ42627, G3BP2, GABRA4,
GABRQ, GARNL3, GCNT4, GHRHR, GNRH1, GPER1, GPR21, GPR3, GPR75, GPR85, GPRC5D, GRIN2A, GSPT1, GSTCD, H2BC8, HCG4, HCG9, HES2, HEXA-AS1, HLX, HOXA3, HOXA4, HOXA7, HSF1, HYAL4,
HYI, IBA57, ICAM3, IFFO1, IFNW1, IFT56, IGF2-AS, IL5RA, IQCH, ITGB1, KCNB2, KCND2, KCNMB3, KCNV2, KIR2DL3, KIR2DL5A, KIR3DL1, KLHL25, KNL1, KPNA1, KREMEN2, KRT35, LINS1, LLPH, LOC100093698,
LOC100272216, LOC100287483, LOC399491, LRP12, LRP1B, LRRN2, MAGEB4, MAML3, MAN1A2, MAP2K7, MAP3K20, MAPK11, MATN3, MECR, METTL2B, METTL5, MGAT3, MGAT4C, MGAT5, MGC13053, MICOS10P1, MMADHC, MRNIP, MRPL19, MTF1,
MTRF1L, MTSS2, MYCNOS, MYH15, MYL11, MYO16, N4BP2L2-IT2, NCBP1, NIPBL, NOL10, NOP16, NOTCH1, NOX3, NPDC1, NPHS1, NR5A1, NT5C2, NUDT3, NUP188, NYX, OBSCN, OR1A1, OR1E1, OR2J2, OR7C1,
OTULINL, P2RX2, P2RX5, PCDH11Y, PCDHGB5, PDPR, PGAM1, PHF14, PHF20L1, PLA2G2E, PLAU, PNN, PODNL1, PPAN, PPP4R2, PRDM10, PRDM12, PRO2964, PRY, PTCD1, PTPN12, PTPRN2, PVRIG, PWP1, PYHIN1,
QSER1, RAB35, RAB40AL, RAD50, RANBP17, RANBP3, RANBP6, RARS2, RASA2, RBM26, RFPL3S, RGS12, RIF1, RIGI, RNF103, RNF19B, RNPS1, RPIA, RPL10, RPL23AP7, RPL35A, RPL5, RPL7A, RPS13, RPS15,
RPS24, RPS28, RPS6KA6, RRP1, RRP9, S100A5, SAFB, SAFB2, SAMD4A, SAP30L-AS1, SAT1, SEC31B, SEMA4F, SENP7, SEPTIN2, SFSWAP, SGTA, SH3GL1, SLC4A5, SNU13, SNX29, SNX29P2, SOS2, SPOUT1, SPTBN5,
SUGP1, SUPT20H, TAF1A, TAPT1, TBX5, TKTL1, TNFRSF25, TNFSF11, TNK2, TNRC6B, TPSAB1, TRAF3, TRIM66, TTC22, TUB, UBE2N, UFC1, ULK2, UMPS, UNC45A, URB1, UTP14A, VENTXP1, VGLL1, VPS13A,
VPS37C, VRTN, WBP4, XDH, YEATS2, YTHDC1, YY2, ZC2HC1C, ZDHHC17, ZNF135, ZNF16, ZNF224, ZNF280B, ZNF287, ZNF292, ZNF407, ZNF428, ZNF480, ZNF574, ZNF576, ZNF675, ZNF696, ZNF7, ZNF79, ZXDB

Down-regulated or lower (300):
ACOX2 ACSM1 ADAM22 ADCY10 AGPAT1 AGXT AHCYL2 ALDH3A2 AMELY AMOT ANXA5 AP1B1 APPBP2 ARB2A ARHGAP12 ARHGAP32 ARHGEF12 ARNT ASB4 ASIC2 ASRGL1 ATP13A2 ATP6V1G2 B3GALT5 B3GAT3
BABAM2 BAP1 BICRAL BLVRA BPY2 BST2 BTBD2 BTN3A1 C1orf159 C1orf174 CACNA1S CACNG1 CAMK1 CASP6 CCDC70 CD22 CD5 CDC14B CDC42 CDCA8 CENPB CFAP410 CFH CHEK2 CIITA
CLCC1 CLIP3 CLSTN1 CMKLR1 COL19A1 COMMD8 COPB2 CPA1 CPS1-IT1 CSN3 CSNK2B CSRP1 CTSL CYB5A CYBA CYP19A1 DHPS DHTKD1 DNASE2 DNM1 DPEP2 DSG2 DUS2 EFCAB11 EFNB2
EIF2AK1 EIF4B ENOSF1 EPHB2 EPOR ERMAP ESRRB ETV5 FAM114A2 FAM186A FAXDC2 FBXO9 FCGR1A FGD2 FHL3 FIBP FKBP3 FKBPL FOXO4 GABPB1 GABRA6 GAPVD1 GET1 GNG12 GOLGA2P5
GORASP1 GPC1 GPD2 GSK3A GSTM1 GSTM2 GSTT4 GTF2E1 HDGF HERC3 HFE HINFP HLA-DRB6 HNF4A HR HRAS HSBP1 HSD17B11 HSD17B4 HSP90B1 HSPA14 HTR1D HTR6 IFT52 IGHV5-78
IL12B ILK INTS11 INTS5 IQSEC2 ITGB3BP KBTBD2 KDM5B KIF1C KLHL1 KRT32 KRT83 KYAT1 LAD1 LARS2 LHX5 LILRA1 LILRB4 LIME1 LMAN2 LOC257152 LOC644450 LPAL2 LRRC42 LYPLA2P1
LYVE1 MAGI1 MAP3K12 MAST2 MED21 METTL18 MGAT2 MIOS MIR600HG MOG MOSPD2 MRPS22 MTMR4 MXD3 MYL6B NABP2 NAGA NCAPG2 NDUFAF5 NECAB3 NEDD8 NELFE NELL1 NR1H2 NRP2
NRSN2 NSL1 NUDT7 OCEL1 OGG1 ORC2 OSMR PARP2 PARVB PBOV1 PCYOX1 PCYT1B PDE3A PDHB PDPN PFKL PIGC PIK3R4 PLK1 POLA2 POLD3 POU3F3 POU6F1 PPARG PPP2R3C
PRAMEF11 PRIM1 PRKACG PRKN PRL PRPF18 PSMB4 PSMD6 QPCTL RABL3 RALB RBM6 REEP5 RETREG1 RFC2 RGS16 RHOG RHOT1 RNF2 RNF40 RNF41 RPA3 RPL15 RPL27A RPL28
RPLP1 RPP30 RPS12 RPS4X RPS5 RPS6KA1 RPS6KA4 RPSA RSPH14 SAC3D1 SCYL3 SEC11A SEC14L4 SETD1A SETD4 SH2B1 SHANK1 SIGLEC1 SIL1 SKP1 SLC16A10 SLC17A4 SLC22A14 SLC25A10 SLC25A14
SLC33A1 SLC37A4 SLC4A2 SLC6A2 SLC6A8 SLC8A2 SLC9A7 SNRNP27 SNRPC SNX11 SORBS3 SPCS1 SSH1 SUCLG2 SYT11 TACSTD2 TADA3 TBC1D10B TBXAS1 TECR TGFB1 TIMM23 TKT TMED10 TMEM123
TMEM135 TMEM14A TMEM214 TMEM258 TNFRSF10D TPD52L1 TPRA1 TRAF3IP2 TRMO TUBD1 UBE2L6 UNC119B UQCR10 USP1 VCPIP1 VPS28 VPS39 WNT6 WWTR1 ZBTB22 ZBTB32 ZDHHC18 ZNF200 ZNF226 ZNF343

Gene list: FZD8 knockdown 96h A375
